Set: Estramustine
Species: Homo sapiens
Database: Enrichr library LINCS L1000 Chem Pert Consensus Sigs
Set type: genes differentially expressed after treatment with a drug or compound
Resource: https://maayanlab.cloud/sigcom-lincs/#/Download

Up-regulated or higher (244):
SLPI, WFDC2, LGALS1, SERPINA3, ATP2B4, AGR2, PROM1, HSPB1, HSPA2, SNAP25, ALOX5, S100A8, VSNL1, PSMB7, RAD23B, MRPS16, ALAD, MEF2C, TMSB15A, LSM7, ALDH3B2, CX3CR1, KRT5, ATXN1, NKX3-1,
APOC2, FAM171A1, RRAGD, TCFL5, MS4A6A, APOC1, LAMP3, PJA2, SLC7A7, OLFML3, NT5E, ABHD17A, FRMD4B, NCALD, SPINK5, S100A2, RNF167, FGF13, PDZRN3, DEPTOR, PAN2, SERPINB2, LTF, NR1D2, CTSS,
CES1, CYB5R2, ANXA1, CD300A, GAS1, DHRS3, PSAT1, PLN, FCGBP, PMP22, BCHE, EIF5, SELPLG, SPRR2B, SATB2, AP1S2, AZGP1, CHL1, SPON1, CSTA, GATM, PDP1, PEG3, BASP1, TYRP1,
SERHL2, SVIL, AIF1, ACTA2, MANSC1, LMO4, SSBP2, SLC44A4, LY75, RNH1, PTTG1, RARRES1, PER3, S100A9, ALDH1A2, CX3CL1, AK4, UBE2S, PRKAR2B, CDS1, DES, GYPC, GPNMB, KLK7, FCER1G,
DPYD, RNASE2, KLK11, IFT57, CYBB, CDH3, HPGD, SEC13, NUSAP1, IFI44, LZTS3, ARHGAP26, WWTR1, DOK5, GYG1, ADA2, SESN1, MYLK, VAT1, KLF4, GTPBP8, POLE3, MEIS2, MSRB2, COL1A2,
ACTG2, FOSB, PI3, TNFSF10, CPD, KLK10, CYBA, RGS4, LST1, KRAS, KCTD12, CXCL8, CNN1, KRT10, SCP2, ENC1, LCN2, CTSG, RAB14, SPRR1B, S100A7, ID4, SLC5A6, KIF14, POSTN,
TKTL1, MLF1, MAMLD1, FXYD3, TPSB2, F3, LY6D, ADGRL2, UFL1, DRC9, KIF20A, FLNA, FGR, TTK, EMP1, SNCA, TNC, KRT6A, PRPF4, CEACAM6, ASRGL1, TNFAIP3, OAT, FEZ1, KLK8,
EDEM3, MARCKS, GSTA4, TNFAIP2, FGFBP1, CD14, ALDH1A1, RELB, CDC42EP3, EFNB2, PLBD1, RBP1, CCNF, NSG1, ALDH1A3, HERC6, PER2, ENTPD6, TSPYL5, HNRNPH1, CCNB1IP1, CAPN3, HERC5, CLEC2B, OAS2,
QDPR, CTSH, TMEM45A, OSR2, PADI2, VCAN, CXADR, TNFSF13, PDLIM3, DEFB1, RALGPS1, CST3, MUC16, IL1RN, VPS37B, TPSAB1, HLA-DMB, IL2RG, CDH2, STEAP1, TDRD7, HMMR, ESRP1, NR4A2, SEMA3C,
ABITRAM, KCNMB1, LAP3, SFRP1, CKS2, PHACTR1, DHRS9, SORBS1, KRT14, PSRC1, SCD, PAK1, STK38L, FCN1, SERPINF1, MYH11, GOLM1, SLC4A4, CDC42

Down-regulated or lower (247):
CYP26B1, PIK3IP1, AKR7A3, TMT1A, NGFR, PIEZO2, AKR1C1, SLC29A1, CSRP1, WASHC4, GRK5, PHACTR2, LITAF, USP9Y, SPP1, COL4A6, CD19, SLC2A1, ACKR3, CPS1, GNPTAB, CAMSAP2, OGT, SDC2, TENT4A,
RPS4Y1, KRT20, FCMR, PLEKHM1, CXCL14, WDR45, ZNF281, PALLD, AIDA, PVALB, ACAA2, ASPH, MET, PRR5, GSTM3, NUP85, PLVAP, TPD52, SOX11, PPBP, CXCL13, TRIM5, RAPGEF2, PDE10A, LOXL2,
TTLL12, DAB2, STAP1, ADA, AKR1C3, ZFHX3, RTN2, SUPV3L1, SOCS1, LGALS3BP, HILPDA, SPINK1, SLC6A8, RFTN1, MMP10, TFR2, WBP4, RETREG2, FADS3, KCNK3, IGF2BP3, EIF1AY, ADM, ITGB1BP1, GREM1,
GALNT14, MAP3K7CL, AKR7A2, AGRN, TBC1D2B, KCNK12, DRAM1, PTPRC, LEP, TIAM1, CD72, TNS3, COL11A1, ABCG2, SDHA, TTN, GAL, CPA3, RAB29, FLT3, STUB1, ITGAV, ZNF195, STC2, SIRT3,
CCN2, NVL, L1CAM, FLT1, RAB30, IKZF1, ALDH4A1, ABHD4, NPTX2, CD55, TXNDC9, MCOLN1, PAX5, MGLL, FGA, HOXC10, SLC30A1, BANK1, HMGN3, KMT2A, CRABP1, MTCL1, CD79B, AKR1C2, LRP8,
CA12, JADE3, SYNPO, CASKIN2, GABRE, TTC39A, MCAM, SPOCK1, MSMB, RND3, CCDC86, GPX3, PPP1R16B, BMP2, TIMP3, NFKBIA, LXN, PIK3CA, SLC14A1, SOCS2, MAGEA1, EEF1A2, INHBB, COL2A1, FUT1,
SLCO4A1, CYFIP2, CLEC2D, OPN3, CLEC3B, KDM5D, ARHGEF10, CREB1, COL4A3, CR2, SWAP70, ADIRF, MRGBP, RABEP2, CLU, ORC1, PPOX, IL7R, ITSN1, SDC1, RETREG1, AGL, TBXA2R, ANGPTL4, NPY1R,
E2F2, SERPING1, FGG, BPGM, BRD4, GZMK, MS4A1, UCP2, NNMT, SERTAD2, PACSIN2, TGFBR2, CDV3, LPCAT1, CD44, FABP4, TM9SF3, AHDC1, MOGS, TGFBI, HTATIP2, P2RX5, ARG2, ITSN2, STEAP3,
KRT8, PLIN2, MYBL1, MLLT11, TMEM176B, RNF115, CST1, LBP, LEPROT, CALCA, OLFM1, FGFR1, TOB1, TUBB6, CTBP2, GC, PLAAT3, RAB13, PDE2A, DEPP1, SLC39A14, DNAJA3, JCHAIN, GLIPR1, TNIP1,
TRIM8, PCDH17, STK17A, STAB1, KBTBD11, LEPROTL1, ADGRG2, RGS5, LIMCH1, RBM34, WWC3, SEC14L1, BHMT2, SELENOP, HSPA8, FBXO11, LPAR2, TRAF5, SLC7A6, ASS1, KRT18, PTHLH
